Organism: Homo sapiens
Source: Harmonizome dataset Carcinogenome Chemical Perturbation Carcinogenicity Signatures
Set type: small molecule perturbation
Association: gene-small molecule perturbation associations by differential expression of gene following small molecule perturbation
Measurement: gene expression by L1000 assay

Increased expression (10):
AGL, ACAA1, BDH1, HERC6, KCTD5, MEF2C, SKIC8, PRKCD, CIAO3, CERK

Decreased expression (9):
- TUBB6 (tubulin beta 6 class V)
- KRT14 (keratin 14)
- THAP11 (THAP domain containing 11)
- MAPK13 (mitogen-activated protein kinase 13)
- CGRRF1 (cell growth regulator with ring finger domain 1)
- HTRA1 (HtrA serine peptidase 1)
- SERPINB2 (serpin family B member 2)
- PRELID3A (PRELI domain containing 3A)
- BASP1 (brain abundant membrane attached signal protein 1)

Set: CRCGN017_MCF10A.TP53.M_24H:L05
bromoethane 33.6 um perturbation at 24 h in MCF10A.TP53.M (Carcinogenome)
